Organism: Homo sapiens
Source: Harmonizome dataset Carcinogenome Chemical Perturbation Carcinogenicity Signatures
Set type: small molecule perturbation
Association: gene-small molecule perturbation associations by differential expression of gene following small molecule perturbation
Measurement: gene expression by L1000 assay

Increased expression (1000):
RELB, HMOX1, TICAM1, DNAJB2, PTGS2, AARS1, TRIB1, FHL2, STX1A, HBA1, LOC128125814, OXSR1, MTHFD2, KLHL21, CHIC2, ATF4, TXNRD1, SERPINE1, ABL2, SQSTM1, CEBPG, PDGFA, ITCH, BHLHE40, ABHD4,
TP53BP2, TRIB3, ATF3, RLF, DCP1A, BCL7B, PPP1R15A, NCK2, TBX2, CCNA1, AFF4, RIPOR1, RALA, ADRB2, RBM28, SLC3A2, UPP1, IFRD1, CARS1, KLF7, HBEGF, HERPUD1, SOX4, PLEKHM2, SETD5,
VAT1, LARP6, KCMF1, TBPL1, ARHGEF2, ASNS, CTSL, RAP1GAP, NR1D1, RSRC2, PNKP, PSMD2, IGFBP3, VEGFC, GFPT1, DUSP8, SMURF1, NPC1, GARRE1, UBE2H, TIMP2, FOXO3, GARS1, MAFG, IST1,
SLC35B1, KLHL7, SPAG7, MMAB, AP1G1, PMAIP1, CXCL3, INPP1, HDLBP, AMOTL2, IER3, MYO5A, ACBD3, ARMCX3, GFOD1, INHBA, DYRK3, ALAS1, HCFC2, MAP3K4, UBAP1, CLK3, FOSL1, DLGAP4, DNAJB9,
PLK3, RBM6, TCP11L1, TGFB1I1, RASAL2, PLAUR, CSGALNACT2, SNAI1, TRIP10, PHGDH, MKLN1, FOXJ3, SPAG9, ULBP2, BMP2, YTHDC1, IRF1, RYBP, TLE1, VSIG2, ETS1, IFNB1, BRAF, CDKN1C, GID4,
GSK3B, GLRX, UBA6, EVA1B, YARS1, KLHL36, PLAU, CTC1, CSNK1E, TLK2, ZNF282, MBD5, CCDC186, BMAL2, RRAGC, TRIP12, SMPD4, FEM1C, SARS1, TMEM40, CLDN4, SYNGAP1, GNA15, MAP4K4, GNAI1,
ACTN4, DOCK6, PPARG, G0S2, COMP, PRDM1, KTN1, DYNC1H1, TNIP1, GABPB1, RIPK2, ANKRD11, ERCC1, AGPAT4, TBC1D1, JARID2, SLC7A11, MTMR12, NR2C2, FIP1L1, GADD45B, XPO4, MICALL1, FOSL2, TSPAN5,
NGLY1, EIF2AK3, KLF6, KLHL24, ZBTB10, SLC1A4, CHD1, ADM, ITPRID2, GAB2, PPP1R13L, LOC127933115, LAMB3, DUSP5, MYO10, OVOL1, PALM2AKAP2, XIAP, ABCB7, MAST4, ZNF410, DNAJC3, TUFT1, GABARAPL1, FAF1,
NUP58, FAM193A, ZPR1, DVL1, MAFF, SERTAD2, AGFG1, SH3BP5, PDLIM5, ITGA5, AFTPH, HYOU1, RIOK3, CREB5, RGS20, GPC1, PRKAB2, TMEM248, RNMT, PTHLH, HYI, RBP4, RAB11FIP5, KDM7A, NFKBIB,
VPS11, AKAP17A, NFKBIE, CLIP4, CDC34, ZYX, SNX16, MZT2A, LGALSL, KLF10, ARL8B, JUN, NOP53, CD55, TMBIM1, LIN37, ZMYM5, PRRG1, ZFP36, EIF2B2, ADAMTS1, CLPB, HIVEP2, EGR1, MAN2A1,
SPTLC2, PHKA1, TRIM13, HBB, KRT34, MED13L, SPSB1, DDX10, MZT2B, DAPK3, RPL10L, BNIP1, PCDH17, PEX13, USP3, GATA3, FNBP4, MYH9, RAB3GAP1, COX7A1, IL1A, MARK4, GAREM1, HDAC5, CYTH2,
ZNF165, ELF4, GDI1, MAP7D1, GADD45A, VPS4A, TRAF6, ZFPM1, SCMH1, EPHA2, SPTAN1, CYTH3, SAP30BP, FBXW7, SCAF8, PPP2R5B, ZRSR2, RAB8B, LIF, GCC1, RBMS2, CARMIL1, DCAF17, RND1, PLCD1,
HCAR3, SLC75A1, WDR33, MACF1, GTPBP2, VEGFD, TNFAIP3, H1-0, PDLIM4, MYO6, PLA2G15, FRYL, GRB10, DUSP7, NDEL1, KLF4, TFG, SPATA2L, POLR3D, FERMT2, COLGALT2, PHKG1, LOC128031832, LOC102724023, SERPINB2,
RNF24, CLCN6, EIF4H, PRSS8, MXD1, MMP3, LRIG2, STRN4, SRSF4, AGTPBP1, SHMT2, CHAC1, WIF1, NR3C1, HRC, NRDC, PCGF1, UIMC1, PHLDA3, AUP1, DOCK5, PARP6, PPP3CC, EGFR, IL24,
TTLL7, NOCT, ZBTB43, HIVEP1, DNM1L, NDRG1, SERPINB8, IPPK, STX5, KEAP1, ERBIN, CDK7, CXCL8, PCK2, HSPA5, IL11, JMJD1C, FST, ACVR1, KLHL26, ZNF451, RAP1GAP2, NR2E1, YY1AP1, SPHK1,
NFKB2, PALLD, HMG20B, CAMTA2, WARS1, CSRNP2, VWF, P4HA2, PLIN2, CHI3L2, NUCB2, SLC12A6, ARC, DUSP10, FGD6, KRT33A, NRG1, KCTD5, ARHGAP32, RHOG, LMBR1L, LRP12, RUSC2, GYPC, RPLP2,
KLK11, UBA1, MID1IP1, NFIL3, SULT2B1, CAVIN1, SH3GL1, AVEN, H2BC11, SLC9A1, ZMYM2, PSME4, ARAP2, HOMER3, MED15, SERPINB7, R3HDM4, VCPIP1, CHST11, KDM5A, PUM1, CDK16, PHKG2, ST3GAL1, LPP,
CEP170B, HBP1, PYCR1, ARID5A, SLC7A1, ZNF26, IL36G, ADAMTS5, ELL2, SEC61G, CRY2, CLIP1, MAP2K3, ASL, TOLLIP, PTPN12, EDEM1, CLIP3, ZXDA, CBLL1, KRT75, IKZF5, UAP1L1, SLC2A1, CCNL1,
TMCC2, MACO1, BAMBI, STK10, GTF2IRD1, HBG1, RABGEF1, EDNRA, ENTREP1, SIRT1, JMJD6, FBXW4, ARID3B, TAFAZZIN, FTL, KDM6A, TRIM25, RMC1, ZC3H12A, ZCCHC8, RELA, MAP4, RAPGEF6, THBS4, FSTL1,
ZNF460, SEC24B, PPP2R2A, MFHAS1, COL5A3, SRPK2, LRRC8E, PLEKHF1, AGO4, C1GALT1, PYGB, TOM1, NTM, WSB1, OLAH, EEF2, TMEM87A, STC2, MYO1E, GRAMD2B, SGCB, EIF1, RBMX2, TNFRSF12A, KDM5C,
ACADVL, CIRSR, HMBOX1, ADAMTS9, IGF2BP2, BICRA, PACS2, CA2, MARCHF5, KCNK1, PORCN, TGIF1, PHF3, HOMER1, ZNF821, NECTIN2, MEF2D, RNF103, CORO1C, APBB2, MATN3, SHC2, IL1RN, CAND2, LONP1,
ATG13, CDC42EP1, KDM3A, SH3GLB1, RTN4, CUX1, NFAT5, KAT5, LCOR, SEC14L1, PIEZO1, SETD2, TES, PLK2, KHDRBS1, LRRC42, RAB32, TSC22D2, KDM6B, CYP7B1, PELO, TAOK3, PPP4R4, LRRC32, PDGFRB,
H2BC21, HSPA6, INTS11, ST14, TIE1, CCDC93, TBC1D15, EPRS1, MGLL, MPST, VEGFA, ANO1, DAPP1, BCL3, TFE3, TNFAIP1, PFKFB3, ANKZF1, CRYAB, MARS1, DENND1A, SNAPC1, SEC24D, CPED1, BMPR2,
PTX3, MKRN1, CXCL2, IGHMBP2, NFE2L2, PROCR, CASZ1, AEN, TRIM33, SLC35F2, ELF3, MAPK8, PXDC1, CLDN3, CNPPD1, UBXN6, KIF3B, ANO10, CADM1, CHCHD2, FER, NAPG, IER5, LGALS1, ITGB7,
AGO2, CLTCL1, WWC2, KRT17, ISG20, CHMP4B, RGPD8, APBA3, NLRP4, GMPS, DCHS1, TTC17, ENAH, ABHD11, UGGT1, CASC3, TJP1, TBC1D10B, CDK6, CLASRP, KBTBD2, EFEMP2, NCALD, ABI2, COPZ2,
RAB9A, HMGXB3, SLC2A14, SLC2A3, SMG1, MICAL1, EFNA1, TALDO1, TBL2, ITPKC, GCLM, CDC42BPB, TNIP2, SUMO4, FKBP14, LONRF3, PLPP6, TNFRSF21, IL15, UBR4, RSF1, WAC, YEATS2, MAP3K3, RPS6KA2,
FBN2, GMEB2, RHOC, GPATCH2L, DAZAP1, TESK2, SOX9, RPS25, UBA52, JAM3, PDPN, RGS16, ULBP1, RHBDF1, ETV6, LAMC3, ICAM2, GNL1, LZTR1, SMURF2, SASH1, CDPF1, CHST7, RALY, BLVRB,
PRKAA1, CDC73, NAV3, TINF2, HS1BP3, PMS2, UBXN7, ZNF212, ATG9A, THOC2, HDAC11, STK17B, ADGRA2, P2RX4, SLC4A7, SNIP1, WIPF2, HIPK1, KLHDC4, KRT6B, ZNF222, ZNF592, OLFML2A, WDR47, HEBP2,
CTDNEP1, LOC102724428, DIO2, RNF126, SLC67A1, NCS1, IL1RAPL1, FAM50A, DDX19B, NBAS, TFF1, CX3CR1, DDX41, MCC, FYCO1, ALOXE3, RAB11FIP1, MANF, NUPR1, PANX1, HILPDA, EIF4EBP1, PDZRN3, TFF3, CD44,
SOCS6, MAD1L1, SMNDC1, GYPB, SIK3, ELL, CLPX, SPEG, OSER1, CD3D, MAP1LC3B, ATXN3, MAP1B, MID2, PLEKHO2, KLK10, FLNB, SEC24A, NCOA3, ZFAND5, TBCA, ELOVL5, EHD1, FOXN2, CYB5R2,
LRRN2, PTPN4, DENND3, TNN, RPL18A, MITF, ATP9A, MIER2, OSR2, ATP6V0B, FAM131B, INPP4B, OTUD4, LRCH1, DUSP4, TNFAIP6, ZC3H15, DLX5, RNASE4, THADA, DNAJC2, NOD2, CRY1, MSX1, CHD7,
BSG, ESRP1, ARCN1, AXL, EI24, POPDC3, TTBK2, SAMD4A, CCKBR, RFX3, GPKOW, TMEM184B, EIF4A2, ALAS2, SGTA, GMPPA, MNMIP1, FN1, DSG3, FOXD1, OSBPL9, IRF6, H1-2, KAT6A, CLDN5,
ERMAP, LMO4, NFE2L1, STX4, PRKRA, SUN1, SNW1, TARS1, COL16A1, SPAG4, SF3A2, P3H1, TNFSF9, ZNF280A, PSD3, DNAJB4, GALE, PPP1R9A, RUNX1, CLIP2, RGS4, VPS72, VPS51, THSD7A, RASL10A,
LRRTM2, TRIM31, RAD54L2, DEPP1, COL6A2, IL12A, POM121C, BRF2, MYL4, RINT1, TPM4, GMEB1, LYZ, NUP54, TTLL4, TEX14, TBC1D17, SPATS2L, IL33R, CDH4, STAT5A, RBM7, SMTN, FICD, PCDHGA5,
PHIP, BMP6, ZNF804A, TXNL1, NEDD4L, CAPN6, PPM1A, HMGA1, MUC13, SFSWAP, APLNR, ELOVL1, CALU, KPNA4, CHRNB1, MEF2A, ZBTB35, ARMCX1, MAPK6, COL8A2, TREM2, R3HDM2, AKAP12, MED8, OSBPL10,
ZFAND3, TMEM258, PHEX, ISLR, IL36RN, FBLN2, SIAH2, MYO18A, PDPK1, ARAP3, PI4KA, PPP3R1, PRPF3, PKP1, CBX4, RPL3L, TSHR, DCTN1, ADAM2, STAM2, DIXDC1, BPGM, SPSB3, COL10A1, DBN1,
ETS2, RETREG1, JUND, AMBRA1, ARHGEF5, POMZP3, TGM4, GCC2, LRRFIP1, FAF2, GUSB, STAU1, CACNB3, TNPO3, SREK1, TSPO2, CYP4F11, ETHE1, CELF1, PDCD6IP, TAF4B, ARK2N, ADGRB3, IL6, RAPGEF2,
CRTAP, PRKAB1, GPR68, WDR13, GABRD, ASCC3, HSPA4L, ARMCX6, GPNMB, KMT2A, BANP, ANKRD27, LAMC2, MRPS15, BTG1, VLDLR, GTF3C3, BRD4, IL19, ANGPTL2, KIF13B, CSF2, FCER1G, ODR4, TANC2,
C6orf89, DHRS3, AP2A2, ERCC6, QKI, SLC35F6, ST6GALNAC5, FOXG1, PLOD3, TGM1, COL9A3, ILRUN, GCM1, METTL22, SNED1, AHNAK, COL9A2, USP47, NQO1, MXRA8, SYTL3, FOXK2, P2RY2, IGFBP2, FEZ2,
RASIP1, PHF21A, UBFD1, MMP14, CRCT1, TBC1D2, SERPINB10, PSAT1, ATG101, GFI1, ARHGAP24, AVPI1, SLC4A1, SMIM44, EDN1, CREB3L2, MELTF, STIMATE, TRPM4, ZNF385D, FSHR, NCF2, SNAP29, SLC25A36, MANBA

Decreased expression (1000):
TSEN2, CYCS, TMEM50A, PCNA, PARP1, HDAC2, ELOVL6, B4GAT1, KIF20A, HOXA5, UQCR10, POLR1A, MAT2A, COG2, POLE2, HAT1, C1QBP, GLOD4, CD58, CRYZ, STMN1, NUSAP1, DERA, MCM3, NT5DC2,
UBR7, RUVBL1, NIPSNAP1, RBM8A, COX16, TARBP1, SMARCD2, LCMT2, CBR4, AURKA, ARB2A, PIGN, CCNB2, DARS2, DNAAF2, MRPS14, TM9SF2, TRMT1L, UNC119B, BLCAP, CDK1, ADI1, BRCA1, CDC7, SHQ1,
MCMBP, AURKB, NUDT6, FBXO9, HACD3, UBE2C, TXNDC9, CETN3, MYCBP, PSME3IP1, HSPA1A, RWDD3, CIRBP, COG7, ASB13, OXLD1, ASF1B, PEX11B, KIF11, CDC25C, GET1, MKKS, CKAP2, BZW2, PARG,
DLGAP5, OSGEPL1, CHCHD7, DNTTIP2, RRAGA, UBA3, TXLNA, SLC2A6, FEN1, TMEM14A, C1GALT1C1, FANCF, KIF14, SPC25, NLRP2B, JPT2, ISOC1, OAT, POP5, NDUFA8, ZBED8, TRIM6-TRIM34, AP5M1, DHFR, TMX1,
CDCA3, TTC13, UFM1, PDCD6, PIMREG, ATF5, RNASE7, FKTN, OIP5, PSMG1, ASPM, SLC26A2, CDC23, MOCS3, MRFAP1L1, KANSL1, CCNA2, HACL2, ITGB3BP, CSTF1, ASTE1, FASTKD3, RANBP6, BIRC5, HMMR,
SESN1, FAM216A, PLK1, TCTA, ANP32A, KHDC4, OXCT1, S100A4, SLC25A13, METTL4, MFF, PTPN1, ATP5MC1, ERCC6L, GINS1, TASOR, HNRNPAB, NDC80, KRCC1, UBE3C, POLR2K, ACYP1, RIOX1, SPTSSA, CIAPIN1,
SNRNP40, CCDC25, SDHC, TUSC2, BRCC3, TUBGCP5, TMEM177, WDR3, GINS3, HSD17B11, ICAM3, SMIM8, IARS2, NOPCHAP1, CPT2, FASTKD5, WDR5B, GLCE, CAAP1, TEFM, SPDL1, DSN1, TIMM8A, TRMT61B, ZNF544,
PLS1, RXYLT1, WDR77, TIPRL, HMGB3, RBM4B, SETD6, PRKX, RMI1, NAGPA, DOLK, LBR, MSH2, PAGR1, PSMC2, MRPL17, CENPM, ADH5, ZSCAN16, ZNF302, TRIP13, FASTKD1, BBS10, SCGB1D1, PSME3,
DTL, TMCO1, RPUSD2, PSMB8, MRS2, KIF23, ABCD3, PIP4K2B, SYNJ2BP, IFT81, CASP8AP2, CCNB1, TSFM, PCF11, CBX3, NASP, PROS1, SH2B1, DHRS11, WASHC5, COX11, CCNF, S100PBP, NDUFS2, ATP5IF1,
GEMIN4, MED7, TRIAP1, DHRS1, HEXIM1, VRK1, PMS1, PSRC1, RLIG1, TSPAN3, METTL3, DNAJA1, TMEM80, ZNF83, CCDC51, SEPHS1, ADO, ISG20L2, RAB22A, TSPAN6, POLR3K, SAMM50, EBNA1BP2, MCM6, ANKRD49,
VPS45, SUPT16H, IPO9, DDX52, GEMIN6, MOGAT2, ERI2, RPAP2, SRSF2, MDH1, TRAPPC12, CD46, NEK2, MPHOSPH6, ZSCAN5A, SACM1L, CENPS-CORT, METTL13, INTS14, MRPL46, INTS5, RGS19, ZMYM1, CRYZL1, CDC123,
RABIF, EIF2AK2, SKP1, SNX17, NPTN, ANGEL1, SPAG5, PGRMC1, SLC35A5, DNPH1, SYNRG, GCA, SPPL2A, ZNF512B, PHOSPHO2-KLHL23, TIMM10B, GINS2, MAT2B, RBKS, RABEPK, JRK, ACOT9, ACP6, SUV39H1, UNG,
CENPA, SRSF3, ETFB, SEC23IP, PITPNA, XPA, DCLRE1A, PSME1, SLC25A10, ARL17B, EIF2B1, EEF2KMT, MGST2, ADISSP, PARPBP, LSM5, DNA2, BET1, XRCC6, UMPS, ENTREP3, NUP93, SRSF1, HNRNPM, CYB5R5,
TEDC2, FKBP5, KIF18B, NUP107, SLC37A4, XYLT2, SCML2, ATP5PF, NOP16, FKBP3, HMGN3, SLC1A1, ASF1A, ZNF200, TARDBP, CRIPT, GIN1, PSME2, CBR1, CASP6, EIF5, TTC27, TROAP, TUBB6, HNRNPA0,
PARP16, H2AJ, DEPDC1, SNRNP25, UBE2G2, DPM1, NHLRC2, NFYB, METTL8, TMEM9B, ACTR3B, KIAA0586, MAVS, PCTP, HOXA4, PMVK, BOLA1, MAD2L1, ICE2, DCK, ALG8, COA3, BST2, AGL, SNRPE,
POLE3, TFAM, ADGRG2, NOL11, DDIT4, ACSL5, ZBTB24, TMEM50B, TCTN3, CDKN3, COMMD8, HADH, PLSCR1, SLC27A3, URB2, ILF2, CALM1, RUNDC3B, SRP9, OAS3, TMEM165, GTF2E1, PPA2, TRIM27, ATP5PB,
SAXO6, PRKAR2B, NUP133, CPSF6, FOXO4, HEATR3, FAM13B, THEM6, RBM12, CBY1, NAP1L4, ANKRD46, SETMAR, PBK, CLCC1, ARMC8, FABP6, MRPS11, CCDC47, GPD1L, APBB1IP, NEIL3, SLC35H1, PEX3, METTL18,
RPA3, ABT1, SHCBP1, FAM111A, RSRP1, IFT25, GRWD1, TMBIM4, BUB3, BRD3OS, ALG5, QTRT1, ACSF2, EFNA4, OAS1, NAE1, IGFLR1, MIURF, RIDA, EPHX2, PIGC, CEBPA, VPS33A, C1RL, NSMCE4A,
LACTB2, HELLS, TMEM186, USP14, ENTR1, COQ9, SRSF7, TSEN34, PUS7L, ZNF629, GATB, WDR73, MPZL1, NDUFB1, EAPP, CSTF2T, PALB2, DHRS4, EXOSC2, MRPL3, AMACR, CEP55, TACC3, TBCC, TMEM35B,
CREBL2, REEP5, UROS, FABP1, ACBD4, ABHD10, ZBED5, LEMD3, GNG10, CETN2, COQ3, PCYOX1L, CXCR3, LMNB1, HSD17B8, BORA, OGFOD1, NUP42, IMPACT, CBX6, ACTL6A, AIMP1, SNX1, NDUFAF1, PTCD3,
HHAT, CWF19L1, IVD, TM9SF1, CIDEB, KIFC1, CAMKMT, PLA2G12A, POLD1, CENPB, ZNF274, RFX5, G3BP1, AKAP11, GATD3, TMEM168, HNRNPA2B1, PRPF4, AGPAT1, CYP4F12, KDM8, TOP2A, ACTR8, NELL2, DDX46,
BCKDHB, BBS1, KBTBD4, DAZAP2, GRAMD1C, PRR15L, GGPS1, RPP40, ARHGEF11, MCM10, PMPCA, TMPO, FAM50B, KLHL9, TCTN1, VPS4B, GPSM2, ADAR, ACOD1, SLC25A20, SF3A3, CSTF3, SIGLEC15, HINT1, TXNL4A,
DIS3, LOC128966570, FAN1, GATC, TMA16, SLC9B2, ACY1, NLK, RBBP7, DPYD, GET3, YWHAB, ZNF322, DFFB, TTC1, KIF4A, NME7, ARRB1, SDHAF3, ARPC5, TRIM52, SYBU, LYSET, HNRNPF, SREK1IP1,
RAB11FIP2, TRIM56, TRAPPC3, SMIM10L1, MSMO1, TSC22D3, CENPF, PBX1, ZFC3H1, GCDH, ARL6IP5, METTL17, HNRNPR, PHKB, TBC1D16, RFC3, PNRC2, PGGT1B, POLR2L, CYP2R1, WDR76, PON2, SPAG16, OSTM1, MCAT,
RCAN2, ZNF551, GALNT11, RACGAP1, ZNF248, CROT, ZNF174, RRM2, TSPYL4, CCT5, IFI44L, RFC4, ZG16, YEATS4, SAC3D1, TBP, LPGAT1, TIMCC, LIMD1, NTHL1, TOR1B, BORCS6, CASD1, MPV17, SIGMAR1,
SLC9A8, QRSL1, UBXN2B, PMCH, VAPB, ZMYM3, SCAP, DCAF6, RAD51AP1, ZNF175, IFT38, RAD51C, DZIP1, WASHC3, FANCI, CDK5, DUT, PEG10, NCAPD2, MYO5C, HSD17B10, CENPX, SCYL3, CPNE3, SERF1A,
AP2M1, APEX1, ANAPC5, ITGAE, SULT2A1, RRS1, TCL1A, MNAT1, PRORP, LY6E, ZDHHC6, NME3, PDHB, RPRM, RBM14-RBM4, GTF3C2, PCMT1, GEMIN2, PPP1R7, ST20-MTHFS, DEK, NEK9, SLC25A12, ZWILCH, TAF7,
ISOC2, KIF18A, LGALS3BP, HACD2, DPYSL2, GLT8D1, FAM8A1, AP1AR, NDUFS6, RRP15, MAP3K5, PATZ1, TFCP2, RNF14, FBXO5, PTTG1, PNPO, RUSC1, RWDD2B, SPIN2B, NAGA, SUOX, TFB2M, GSPT2, IFIT5,
KPNA2, APTX, SPCS1, GAR1, MED4, MOAP1, PRDX4, GGH, LONP2, RNF5, TIMM50, TMEM243, TARS2, NAA40, DHX57, RAN, CYREN, GDF2, ORC6, GALK1, PTCD2, TPX2, HDHD3, GTF2A2, EID1,
CACYBP, TSPYL1, EDAR, A1CF, AP3M2, PGRMC2, INTS7, LGALS14, SORD, VCP, AAAS, DAG1, MIS18A, LSM1, DNAAF5, LDAH, HSPB1, SLC38A10, CDK2, AGPAT5, DHX9, HLA-DRB4, SOD1, FPGT, TM2D3,
THNSL1, TRIM66, ENOSF1, LARS1, ALPL, DCPH1, HSDL2, DPH2, FIG4, POLG2, FTSJ3, NAAA, TTC31, SPIB, NUP37, ALG6, MTCH2, UBE2N, MTRF1, ZDHHC13, SLCO2B1, PSMA2, DCTPP1, URI1, UXT,
GSTA4, EXOC2, PLEKHA8, TUSC3, ZNF32, THTPA, ZNHIT3, ING4, CDCA4, SRSF6, FLAD1, IFIT1, ATF7IP2, ITFG2, G6PC3, IDI1, MLLT3, NUDT3, PRP4K, ZNF514, ARF3, UBE2I, TTC12, JADE2, TRAPPC8,
IFI44, CBR3, KYAT1, RTF1, TRIM22, PDIA3, SCCPDH, B9D1, FZD2, TCEA2, SLAMF1, RBL2, DNAJC15, TMEM33, TWNK, PHB1, HMGN4, TMEM109, IFI16, APEH, QTRT2, NUBP2, MRPL34, KIF15, SNX6,
RAB11A, SMPDL3A, INPP5F, HMOX2, RPL39L, ARL2BP, HMGN1, BTN3A2, ALDH3A2, MAPKAP1, KCTD3, ANXA4, PSENEN, MPHOSPH10, ZNF207, CASP8, GDE1, SMU1, CERK, PIGF, DNAJC8, RBBP4, FUBP1, SPOCK2, MACROH2A2,
MREG, MRPL11, PBLD, CYFIP2, ZNF589, TUBAL3, PYY, SRSF9, CENPI, HPS6, XRCC5, SNX10, CCT2, ZSCAN32, PRUNE1, ALDH18A1, PAXIP1, CRNKL1, WDCP, ZNF318, TAF5, STX10, ATXN10, DSCC1, CKLF-CMTM1,
M6PR, HARS1, LYPLA1, GPR88, MRM2, TMEM106B, MCM5, CNOT1, SNRNP35, WDR11, GNAL, NUP160, MRPL39, PDK4, FXN, MCM7, GTF2H1, GALNT2, ZNF189, GINS4, URM1, SLC25A44, CTR9, SGMS1, FLOT2,
PPOX, MKI67, POLA2, PCMTD2, SYK, WDR37, TBC1D13, GP1BA, NDN, DDX1, HMGB2, SLC61A1, UBAP2L, KHK, CAND1, NOP56, PSMD10, TOM1L1, USP5, FASTK, PDSS1, HPS5, TMEM121, TIPIN, FUCA1,
NCBP2, GMPR2, FUZ, PRCP, DCUN1D1, IFI35, UBL5, TSNAX, SCML1, ALDH5A1, NCSTN, TYW2, COPS5, NDUFB6, BPHL, COIL, HSPA14, FLVCR2, NELFCD, API5, CATSPER2, CSE1L, ATP1A4, RBL1, HIGD1A,
TMEM230, SRI, THAP11, PCLAF, TMEM184C, HSPE1, MLH3, GLRX3, NQO2, COMMD9, TTI1, MPHOSPH9, CD164, MCM4, USP7, OAZ2, EIF4A3, PRPSAP2, PPT2, ANXA7, DCAF7, PAQR4, RPP38, ZNF606, TPMT,
COQ4, TRMT13, LZTFL1, HOXA10, KANSL2, PDCD10, PNLIPRP2, SRSF5, NACC2, CHL1, ABCE1, ZNF324B, HOXA2, CISD1, STOM, MRPS7, DROSHA, SNRPD3, SIK2, METTL1, DHX16, PPP4R3B, TSPAN13, HSBP1, GOLGA7

Gene set: CRCGN017_MCF10A.TP53.M_24H:A14
pyocyanin 33.33 um perturbation at 24 h in MCF10A.TP53.M (Carcinogenome)
